CTAGE1
Homo sapiens, CM4AI KOLF21J CRISPRi Gene Perturbation Atlas, Harmonizome

Up-regulated genes (195):
AASDHPPT, ACBD6, ACE2, ADAM21, ADGRA1, ALG10B, ALKAL1, ALOX15B, ANKRD33, ANKRD34A, ANKRD55, ANKRD63, AOC3, APC, ARID1A, ASB17, AUNIP, AVPR2, BHLHA9, C10orf67, C2CD4B, C5AR2, CACNA1S, CACNG1, CAPN9,
CARF, CBLN3, CCDC154, CCDC184, CD28, CD8B, CFAP184, CFI, CHRNA2, CMTM2, CNKSR2, CNR2, COL9A2, CPB1, CPLX3, CSMD3, CTBS, CXCL14, CXCR2, DEFB119, DMRTC1B, DUSP23, DYNAP, EDAR, EFCAB9,
ENSA, ERICH3, FAM131C, FAM3D, FKBP3, FRG2C, GAPDHS, GATA4, GC, GPR132, GRAPL, HAND2, HINT1, HLA-DQA1, HRG, HS2ST1, HTR3E, IFNGR2, IGFL3, IL11, IL15, IL40, INSL6, IRAK1, KCNA5,
KCNJ15, KIF5B, KLK2, LCN2, LGALS14, LGR5, LIN37, LIX1, LMTK2, LPAR5, LRRN4, LSM4, LY6G5C, MBD3L3, MEOX1, MIMS2, MPHOSPH9, MPO, MRLN, MROH5, MS4A4E, MSANTD1, MTO1, MYO7B, NAPSA,
NKX6-1, NLRP6, NPR3, NR5A1, NTSR1, NWD1, OLAH, OR10AD1, OR2A5, OR52E5, OR52E8, OR52I2, OSGIN1, PABPC1L2B, PARP1, PCDHGA7, PDC, PDYN, PHF24, PLAAT2, PLGLB2, PLN, PMIS2, POU3F2, PPARG,
PRDM4, PRELP, PROK1, PROZ, PRSS12, PRSS21, PRSS55, RASSF10, REELD1, REV1, RFPL2, RMDN3, RNF180, RNF7, ROPN1L, RP1, RPL13, RSAD2, SAMD15, SCAND1, SCML4, SCNN1D, SCPPPQ1, SDR16C5, SEL1L,
SEPHS2, SEPTIN14, SERPINA10, SERPINB3, SERPINI2, SIAH3, SLC38A3, SMIM41, SMPX, SOX18, SPACA9, SPCS1, SPCS2, SPINT3, SRMS, SRRM5, SSTR5, SSX1, TAS2R13, TDRD1, TDRD9, TGM6, TGOLN2, TH, THEM5,
TLR1, TM4SF4, TMEM132B, TMEM179, TMEM218, TMEM238L, TMEM26, TMEM9B, TMPRSS13, TNNI1, TREML1, TRIM7, UGT2B17, USP54, ZACN, ZBED6, ZNF454, ZNF599, ZNF843, ZPLD1
